Gene set: Ybx1 Persistence Jak2-Mutated Neoplasms GSE123417 1
Species: Mus musculus
Database: Enrichr library RNAseq Automatic GEO Signatures Mouse
Study: GSE123417
Set type: genes differentially expressed between conditions of a GEO RNA-seq study

Up-regulated or higher (249):
Nat8l, Cbs, Gm11814, Nqo1, Gm5403, Rragd, Zfp276, GM21738, Gm42669, Traf5, Tppp3, Cxcl15, Fam50b, Ldhb, Gm29228, Tcp1-ps1, Vmn2r96, Gm17132, Vmn1r58, Slc12a5, Plec, Gm13297, Gm12739, Gm12788, Gm13508,
Gm12901, Nmb, Tpm3-rs7, Serpinb9b, Rpl7a-ps12, Gm13498, Gm5513, GM10721, RP23-457I3.2, GM10801, Tpm2, Gm14034, Gm12643, Gm14138, Gm5309, Gm20605, Gm5845, Il6, Gm16394, Ptger4, Gm13215, Pisd-ps2, Gm8250, Gm13081, Zfp697,
Gm17909, Gm5267, Tox2, AC132444.6, Eef1a2, Ppp1r27, Gm8458, Rps6-ps1, Mfsd6l, Mid1ip1, Gpx1, Gm8185, Gm14681, Trpv4, RP23-419K14.11, Syn3, Rpl35-ps1, Gm14172, Gm12667, Rpl10a-ps2, Gm12482, Or4a77, Nt5dc2, Gm11675, Hpgds,
GM10719, Gm14676, Gm12807, Gm5643, Gm17131, Gm44715, Gm8019, Cdk5r1, Gm29610, Acod1, Ldha-ps, Guca1b, Flnb, Sirt7, Gm43540, Gm12390, Cyp4x1, Gm5511, Vmn1r65, Gm4707, Gm17060, Rpl7-ps8, Itgam, GM10718, Tnfrsf22,
Gm8534, Gm5108, Hsd11b1, Plin5, Gm15937, Gm15335, Rps16-ps3, Dpp10, Gm28344, Gm20656, Phf21b, Gm27225, Unc5c, RP24-502E20.3, Gm5915, Plscr1l1, Gm42927, Dnah10, Trim71, Gm45038, Zc3h12a, Zmynd15, Bex1, Adgrv1, GM10722,
App, Gm5778, Gm14892, Gm7312, Glyat, Gm44578, RP24-125B17.1, Gm6136, Gm2962, Shtn1, Gm12608, Map4k4, Ten1, Gm13194, Gm18913, Otos, Gm2178, Gm14277, Clca3a1, Gm4925, Nradd, Gm42785, Gm13359, Tmem72, Gm13408,
Gm12461, Ptprr, GM17535, Armc3, Gm9687, Gm20589, GM10717, Mtrnr2l7, Gm9372, Gm42718, Lpar2, Gm15159, Cbr1, Pts, Zdhhc1, Gm19013, Marcks, Ttll3, Cdc42bpb, GM21962, Rps10-ps4, Rpl31-ps4, Gm9821, Rcbtb2, Pacsin3,
Gm12934, Plac8, Gm6158, Nefm, Lyrm9, Gm8296, Pfn2, Gm43960, Hmgb1-ps6, Gm32858, Rpl10l, Gm16409, Fbl-ps2, Fgd4, Gm14776, Mast1, Rpl12-ps2, Tesl1, RP23-144N15.3, 4930519F09Rik, Qng1, Gm4468, Gm37515, Mtss2, Pde9a,
Gm12124, Ttn, Gm14391, Tmem181b-ps, Cd200r3, Afdn, Prdx4, GM11168, Gm5851, Lyrm1, GM10800, Gm42569, Rbfox2, Ckb, Gm7424, Gmip, Reep2, Gm16200, Zfp488, GM21750, Gm13500, Gm16216, Apoe, Gm12503, Tagap1,
GM10720, Fbxl22, Gm12912, Gm11877, Zfp950, Gm15495, Gm15653, Gm43498, Homer2, Vmn2r10, Gm11860, Ccdc142, Gm14935, Naip3, Gm11662, Gm11604, Gm11263, Gm15732, Gm13444, RP24-553L18.1, Gm5850, Diras1, Scx, Gm8292

Down-regulated or lower (250):
Abca1 Abcc1 Acap2 Acsl3 Ahcyl Ahi1 Ak4 Alg2 Alg9 Alkbh5 Ap2a2 Aplp2 Por Arnt2 Asah2 Ascc3 Asns Atf6 Atp13a3 Atp6v1a Bcl2 Bnip3 Btbd2 Canx Capn5
Cavin1 Ccdc50 Cd180 Cdc40 Chchd3 Chmp1b Cln6 Clpb Cnot1 Cnot6l Cpox Creld2 Cwc22 Dcp2 Ddx10 Ddx3x Dennd11 Desi2 Dhcr7 Dnajc21 Dnajc3 Dpagt1 Dpysl2 Dusp4 Edem2
Eif3c Eif4b Elovl5 Elp3 Eno1 Eno1b Eprs1 Erp44 F13a1 F2rl2 Fads1 Fads2 Fam204a Fbxo2 Fbxo42 Fdps Foxk2 Foxp1 Fto Galk1 Gcm2 Gcsam Glg1 Gm10052 Gm4735
Gm7336 Gnl1 Got2 Gpr146 Gpt2 Grhpr Hdlbp Hikeshi Hk2 Hmga1b Hmgn5 Hnrnpul1 Hsp90ab1 Hsp90b1 Hspa9 Hyou1 Iars1 Ids Igfbp4 Ikzf1 Ints9 Ipo7 Irag1 Itih5 Krtcap2
Lancl2 Larp4 Ldha Lig3 Lman1 Lonp1 Lrrc58 Lrrc8b Lta Maged1 Map1b Map2k1 Map3k4 Me2 Metrnl Mettl9 Mex3d Mfsd1 Mia2 Mrip-ps Mthfd1l Mthfd2 Muc13 Nampt Nbas
Nedd4 Nek1 Nrm Nsdhl Nup98 Nus1 Oxsr1 P4hb Pacsin2 Pank3 Papss1 Pck2 Pcx Pdha1 Pdia3 Pdia6 Pdk1 Pdk3 Pdpr Pfkl Pfkp Pgk1 Pgk1-rs7 Pgm2 Pgrmc2
Pi4k2b Pik3cb Pik3r1 Pkm Plod1 Podnl1 Podxl Ppp1r10 Ppp3r1 Mbp Ptbp3 Ptch1 Ptpn11 Qser1 Rab10 Rad21 Rad23b Rnf113a1 Rnf145 Rpn1 Rpn2 Rrbp1 Scd2 Sde2 Sec24d
Sec61a1 Sec63 Sel1l Selenon Septin9 Sfmbt2 Siah2 Sin3a Slain2 Slc25a12 Slc25a23 Slc2a1 Slc2a3 Slc31a1 Slc37a4 Slc4a7 Slc7a5 Slco3a1 Slmap Smarca5 Smc1a Smc3 Smim13 Snd1 Snrpa
Snx9 Socs5 Spty2d1 Sqle Srbd1 Srebf1 Srebf2 Srp54a Srp54b Ssr3 Ssrp1 Stard4 Suz12 Syne3 Tab2 Tbl1x Tbl2 Tdp1 Tecr Tex2 Tgm2 Tiam1 Tkt Tlcd3b Tm9sf2
Tmed10 Tmem39b Tnfsf14 Tpi1 Trappc6a Trib3 Trim32 Ttll12 Tubb5 Uck2 Ulbp1 Usf3 Uso1 Vdac1 Wasf2 Wwp1 Xbp1 Xpnpep1 Xpo7 Xpr1 Ybx1 Zbtb12 Zbtb38 Zfp106 Zyg11b
